# CPC018 HT29 6H-penitrem a-10.0

Organism: Homo sapiens
Source: Enrichr library LINCS L1000 Chem Pert
Set type: genes differentially expressed after treatment with a drug or compound
Resource: https://clue.io/

Up-regulated or higher (17):
ARHGAP25, EPN2, CCDC144A, CCL25, PLS1, C5, ADH5, CLCNKB, ARHGEF7, ACTN2, RFX1, GID8, CLN5, MNAT1, DSG2, OLFML2B, AK2

Down-regulated or lower (6):
BCKDHB, DRAM1, FAM149B1, IL16, SEC22B, YIF1B
